Organism: Homo sapiens
Source: Harmonizome dataset DeepCoverMOA Drug Mechanisms of Action
Set type: drug perturbation
Association: gene-small molecule associations by differential expression of gene following small molecule perturbation
Measurement: protein expression by mass spectrometry

High expression (100):
MYH7, DNAH12, ALPK3, H2AC18, AZGP1, RIPK4, KICS2, CYP1A1, PIP, TTLL4, DEPDC1B, ACTN2, WNT10B, YAF2, BRD7, CEP63, RGN, COA5, SYN2, SYNGAP1, IFT22, TSC22D2, PARPBP, HSD11B2, ZNF160,
FAM20C, ODC1, SLC41A3, PRDM4, FUS, MAP3K1, COQ4, MYL3, MAP3K20, CDC20, TAFAZZIN, PABPC1, ARMCX5, BTBD8, SLC25A28, CNTLN, SET, BMP4, FAM241B, TRIM44, C8orf76, M1AP, ZNF407, FBRSL1, MRFAP1,
PIGX, DEDD, AMD1, SCARA3, SH2D5, FZD1, MAGEF1, ATXN7L1, IVNS1ABP, KIAA0586, LPIN2, MAZ, GMCL2, VMA21, GMDS, FZD3, DNAJC6, ENO1, TTC17, TGFB1I1, SLC41A2, RNF6, MYLK, MYH3, ABCA3,
JUN, SLC25A39, HGH1, CST6, ENDOV, GTF3A, FAM89A, RNF8, DR1, GEMIN6, CDC42SE2, KDM3A, AZI2, MYBL1, METTL22, PPP2R3A, KIF20A, SPRTN, CERK, HAL, ANKRD10, GPRC5B, JPH1, NFKBIA, TEDC2

Low expression (100):
DEDD2, SERPING1, RAB40C, FGB, SH3TC2, QTGAL, STK16, PDP2, HYKK, FKBP14, C6orf47, ADCK1, SHFL, ZNF594, TPPP, HBA1, NDUFA11, H1-0, ATP9B, BAIAP2, PPP1R2B, GDF15, MACC1, PTPN21, BORCS7,
NECAB3, APOE, ACTN3, C18orf32, CHPF2, PTBP1, CDK2AP1, IL6ST, ABTB1, MCRIP1, FN1, IRF9, ABHD3, TANGO2, FAM219A, TMEM135, NEB, CARD8, TTC9C, MISO1, ACTA1, VAMP3, SNAP91, DMD, NLRP1,
LEPROTL1, CDKN1B, ACE, BDP1, CYBA, ABHD2, NEBL, ASAP3, DDX46, MYADM, CCDC158, USP48, UBAC2, TSPAN15, PLEKHA6, ADARB1, COL6A3, IGSF8, NCKAP5L, TMPPE, SLC38A9, TSPAN4, ZBTB12, ZNF672, AAMDC,
PYGM, TIMP3, OGFOD2, CORO2B, TPM1, SLC67A1, H1-2, LENG9, CAPZB, TMEM41B, PCSK5, VCPKMT, CCN2, ELF4, PCSK6, CPN1, MAPKBP1, MT-CO2, PTGES, C1QTNF3, RBM20, NEO1, DOLK, DNLZ, F5

Gene set: Bicifadine
Link: https://pubchem.ncbi.nlm.nih.gov/compound/47953
